Organism: Homo sapiens
Source: Enrichr library RummaGEO DrugPerturbations 2025 (part 1 of 2)
Set type: genes differentially expressed after treatment with a drug or compound
Resource: https://rummageo.com/

Up-regulated or higher (1508):
AAR2, ABCC3, ABHD4, ABI3BP, ABL2, ABRACL, ABRAXAS2, ABT1, ACBD3, ACD, ACSBG2, ACTA2, ACTRT3, ACVR1, ADAM9, ADAMTS1, ADAMTSL4, ADAT3, ADGRF4, ADI1, ADIRF, ADM, ADRM1, AEN, AFF3,
AFF4, AHSA1, AIFM2, AIMP2, AK5, AK6, AKAP10, AKAP17A, AKIRIN2, AKR1B1, AKR1B10, AKT1S1, ALAS1, ALDH1A2, ALDH1A3, ALG1, ALK, ALYREF, AMH, AMMECR1L, ANGPT1, ANKRD10, ANKRD30BL, ANKRD37, ANKRD44,
ANO1, ANTXR1, ANXA10, ANXA3, ANXA4, ANXA5, AOX1, AP5Z1, APBA3, APOBEC3B, APOBEC3C, APP, AQP7B, ARC, ARCN1, ARF4, ARFGAP3, ARHGAP1, ARHGAP27, ARHGDIA, ARHGEF16, ARL14EPL, ARL4D, ARMC5, ARMCX1,
ARPC1B, ARPC3, ARRDC3, ARRDC4, ARSH, ASGR1, ASGR2, ASNS, ASPSCR1, ASTL, ATF3, ATF4, ATF5, ATF7IP2, ATG14, ATG4D, ATL3, ATP2A2, ATP2B3, ATP5MJ, ATP6V0B, ATP6V0C, ATP6V0D1, ATP6V1B2, ATP6V1C1,
ATP6V1D, ATP6V1E1, ATP6V1G1, ATP6V1H, ATXN2L, AURKAIP1, AVL9, AZIN1, B3GLCT, BAG3, BAIAP2, BAMBI, BANP, BBIP1, BCL10, BCL11B, BCLAF1, BECN1, BEND3, BHLHE40, BICDL2, BID, BLOC1S2, BMP7, BMX,
BNIP1, BRD2, BRD8, BRF2, BRIP1, BROX, BRPF3, BTG1, BTG2, BTG3, BTLA, BTN3A3, C10orf105, C11orf96, C12orf57, C1D, C1QTNF5, C3orf52, C4A, C4orf54, C6orf89, CACFD1, CACNG6, CACYBP, CADM3,
CANX, CAPN2, CAPZA1, CARD8, CASP3, CASP4, CAVIN3, CBFB, CBLL1, CBR3, CCBE1, CCDC117, CCDC127, CCDC149, CCDC174, CCDC194, CCDC22, CCDC59, CCDC77, CCDC9, CCDC93, CCIN, CCL17, CCL26, CCN3,
CCNK, CCT2, CCT3, CCT4, CCT5, CCT6A, CCT8, CD163L1, CD300LB, CD63, CD68, CD9, CDC25A, CDC37L1, CDC42EP1, CDCA4, CDH11, CDHR1, CDK11A, CDK3, CDK5R1, CDKN2A, CDKN2AIP, CDKN2B, CDPF1,
CDYL2, CEBPB, CEBPD, CENPN, CEP295NL, CERS2, CFAP141, CFAP65, CFP, CGAS, CHAC1, CHD3, CHERP, CHI3L2, CHIC2, CHORDC1, CHRNA4, CHST3, CHTF8, CHTOP, CIART, CIRSR, CISD2, CIZ1, CLCF1,
CLCN7, CLDN11, CLDN12, CLDN14, CLIC2, CLIC3, CLIP1, CLMP, CLN3, CLN6, CLPP, CLPTM1L, CMBL, CNBP, CNNM4, CNRIP1, CNST, CNTN3, COA7, COIL, COL17A1, COL26A1, COL2A1, COL4A5, COL6A1,
COLEC11, COMMD7, COMT, COPRS, COPS7A, COPZ1, COPZ2, COQ10B, COQ7, COX19, CPA4, CPAMD8, CPEB2, CPEB4, CPNE6, CPNE7, CPSF7, CRABP1, CREBBP, CREBRF, CRTAC1, CRYAB, CRYBA4, CSDE1, CSRNP1,
CSRNP2, CSRP2, CSTB, CSTF3, CTRB2, CTSD, CTSL, CUL1, CWC25, CXCL3, CXCR1, CYBRD1, CYCS, CYLD, CYP20A1, CYP4F11, CYTH2, DACT1, DAGLB, DAZAP2, DAZL, DBNDD1, DCAF12, DCLK3, DCP1A,
DCTN4, DCTN5, DDIT3, DDN, DDRGK1, DDX39A, DDX3X, DDX60L, DECR2, DEDD2, DERL1, DERL2, DESI2, DHFR, DHRS2, DHRS4, DHX30, DHX34, DHX38, DIDO1, DIO2, DIP2B, DLL4, DMRT1, DMTN,
DNAJA1, DNAJA2, DNAJA4, DNAJB1, DNAJB12, DNAJB2, DNAJB6, DNAJC2, DNAJC3, DNAJC5, DNAJC7, DNHD1, DNPH1, DNTTIP2, DOHH, DPP3, DPP7, DPYSL4, DSCAM, DUS3L, DUSP12, DUSP14, DUSP15, DUSP16, DUSP2,
DUSP3, DUSP5, DUSP8, DVL2, DXO, DYNLL1, DYRK1A, E2F3, E2F6, E2F7, EAF1, EAPP, ECM1, ECPAS, ECSCR, EEF1A1, EEF1B2, EGR1, EGR2, EGR3, EI24, EIF1, EIF1AD, EIF2S2, EIF3A,
EIF4A1, EIF4A3, EIF4G2, EIF5, ELAPOR1, ELF4, ELOA2, EMC10, EMC3, EMC7, EMP3, ENTPD7, EP300, EPC1, EPC2, EPDR1, EPHA8, ERAP1, ERAP2, ERICH3, ERLN, ERN1, ERRFI1, ETS2, ETV3,
EVPLL, EWSR1, FAF2, FAM153A, FAM168B, FAM174C, FAM177B, FAM217B, FAM229A, FAM32A, FAM53C, FASN, FBN2, FBRS, FBXL14, FBXO10, FBXO30, FBXO33, FBXO7, FBXW10B, FBXW4, FCAMR, FCGR2A, FCGR2C, FEM1C,
FEN1, FERMT3, FGF1, FHIP2A, FICD, FITM1, FKBP1A, FKBP2, FKBP4, FKBP5, FKBP9, FLCN, FMR1, FNBP4, FOS, FOSB, FOSL1, FOXC1, FOXE3, FRG1, FRS2, FSTL3, FUBP3, FUCA2, FZD1,
GABPA, GABPB1, GABPB2, GABRE, GABRR2, GADD45A, GADD45B, GADD45G, GALNS, GAREM2, GARS1, GAST, GATA2, GATA3, GATAD2A, GBE1, GBX2, GCC1, GCGR, GCM1, GDF15, GDI1, GDNF, GET3, GET4,
GFPT1, GFPT2, GGNBP2, GGT5, GHITM, GJA8, GLE1, GLTP, GLUL, GMEB1, GMNN, GNAL, GNAS, GNB1, GNL2, GNPDA1, GOLGA2, GOLGA6A, GOLGA6B, GOLGA8B, GOLT1B, GORAB, GOSR1, GPATCH3, GPBP1,
GPC6, GPER1, GPN2, GPR157, GPR68, GPRASP2, GPX7, GRPEL1, GSN, GSTO1, GTF2B, GTF2H1, GTF3C3, GTF3C5, GTF3C6, GUCA1B, GZF1, H2AC6, H2AZ1, H2BC4, H3-3B, H3C13, HAUS2, HBP1, HCCS,
HCFC1, HDAC9, HDLBP, HECA, HECW2, HERPUD1, HES6, HEXIM1, HEY1, HGS, HGSNAT, HIKESHI, HINFP, HINT1, HIPK3, HKDC1, HLX, HMGB2, HMGN2, HNRNPC, HNRNPH1, HNRNPK, HOMER3, HOPX, HPS1,
HRAS, HSD17B3, HSD17B4, HSP90AA1, HSP90AB1, HSP90B1, HSPA1L, HSPA2, HSPA4, HSPA4L, HSPA5, HSPA8, HSPA9, HSPB1, HSPB8, HSPD1, HSPE1, HSPH1, HTATIP2, HTRA3, ICAM1, ID2, IDH3B, IER5, IER5L,
IFI16, IFIT2, IFITM10, IFNA5, IGFBP1, IGFBP3, IGFBP6, IL11, IL17RA, IL18RAP, IL1R1, IL33R, IL6R, IL7R, ILDR2, ILF3, INO80D, INPP5E, INTS15, INTS2, INTS6, IQSEC3, IRAK1, IRF7, IRF9,
IRS2, ISX, ITFG2, ITGA7, ITGAE, ITGB4, ITM2A, ITM2C, JADE2, JAK3, JMJD6, KANK4, KAT5, KAT8, KCMF1, KCTD10, KCTD15, KCTD21, KDELR2, KDF1, KDM2A, KDM2B, KDM3A, KDM5C, KDM6A,
KDM6B, KDM7A, KDSR, KEAP1, KHDRBS3, KIF1B, KLC3, KLF10, KLF11, KLF4, KLHL12, KLHL15, KLHL21, KMT5B, KPTN, KRCC1, KRT10, LAMA2, LAMP1, LAMTOR4, LANCL2, LAPTM5, LARP4, LATS2, LCN10,
LDHA, LGALS3BP, LGALS8, LGR5, LIN52, LOC102724428, LONP1, LOX, LPIN2, LRFN4, LRIF1, LRP3, LRRC37B, LRRC4, LRRC41, LRRC47, LRRC59, LRRC8E, LTA, LTAP1, LTBP1, LTBP3, LTO1, LY6K, LYVE1,
MAD2L1BP, MAFB, MAFF, MAFG, MAGED1, MAGED2, MANF, MAP1LC3B, MAP2K3, MAP3K6, MAPK1IP1L, MAPK6, MAPRE1, MBD6, MBOAT7, MCOLN1, MCRIP1, MDFIC, MDM2, MED10, MED18, MED23, MED26, MED28, MED31,
MEGF6, MELTF, MEPCE, MEST, METRNL, MGAM, MGAM2, MGLL, MGST1, MIDN, MIER3, MIMS1, MKNK2, MLKL, MMADHC, MMP28, MORF4L1, MORF4L2, MPC1L, MPDU1, MPP4, MPZ, MRM3, MRNIP, MROH6,
MRPL18, MRPL44, MRPL45, MRPL51, MRPL54, MRPL58, MRPS6, MSL1, MSL3, MSRB3, MSTN, MSX1, MTCH1, MTHFD2, MTRF1, MUC5AC, MXD1, MXD4, MYCL, MYCT1, MYDGF, MYLIP, MYOF, MYT1, MZF1,
NAAA, NAB2, NAGPA, NAV3, NCKAP1L, NCOA5, NCR3LG1, NCS1, NDEL1, NDFIP1, NDN, NDUFA1, NDUFA13, NDUFA6, NDUFB2, NDUFC1, NEFM, NEIL2, NEMP1, NEXN, NFKB1, NFKBIA, NFYC, NGFR, NHEJ1,
NIPA1, NIPSNAP3A, NKAPL, NLRP2B, NLRP9, NMNAT1, NOAZFP, NOCT, NOP10, NOP56, NOP58, NPC1, NPTX2, NR1D1, NR1D2, NR1H2, NR3C1, NR4A1, NR4A3, NRBP1, NRDE2, NRROS, NSG1, NSMAF, NUDC,
NUDT15, NUDT16, NUDT9, NUPR1, NXF1, NXT2, OAT, OCIAD1, OGA, OLFM1, OPA3, OPALIN, OR10AC1, OR6B3, OSBP, OSBPL1A, OSER1, OSGIN1, OSGIN2, OTOGL, OTUB1, OTUD1, OTUD3, OTUD7B, OVCA2,
P4HA2, PABPC1, PABPC4, PAK1IP1, PAPOLA, PAPPA2, PAPSS2, PARD6G, PARP10, PARP12, PARVA, PARVG, PBX3, PCARE, PCBP2, PCDH8, PCDHA4, PCF11, PCNT, PDE10A, PDHX, PDLIM2, PDRG1, PELI1, PER1,
PER2, PER3, PERCC1, PFKFB3, PGBD5, PGM3, PHAX, PHF11, PHF19, PHF23, PHF24, PHF5A, PHLDA2, PHLDA3, PHLPP2, PHYH, PIEZO1, PIP4P1, PIP5K1A, PKNOX1, PLAGL1, PLAGL2, PLAUR, PLD6, PLEK,
PLEKHB2, PLIN2, PLP2, PLPP5, PLRG1, PLVAP, PM20D2, PMEPA1, PMF1-BGLAP, PNLDC1, PNOC, POFUT2, POGLUT3, POLDIP3, POLE4, POLG2, POLR2A, POLR2C, POLR2H, POLR3D, POM121, POM121C, POMK, POMZP3, PON2,
POSTN, POU6F1, PPIA, PPID, PPIF, PPP1R10, PPP1R11, PPP1R15A, PPP1R3C, PPP1R8, PPP2CA, PPP2CB, PPP2R1A, PPP4R3A, PPY, PRDM11, PRDM4, PRDX3, PRDX4, PRELP, PRKACB, PRLR, PRMT2, PRNP, PROK2,
PROM2, PRR12, PRR18, PRRC1, PSAT1, PSMA1, PSMA6, PSMA7, PSMB1, PSMB2, PSMB7, PSMC1, PSMC2, PSMC3IP, PSMC4, PSMC5, PSMC6, PSMD1, PSMD12, PSMD14, PSMD3, PSMD7, PSPN, PTBP1, PTGES3,
PTHLH, PTP4A1, PTPN21, PTPN23, PTPN3, PTPN9, PTRHD1, PURA, PUS1, PXDC1, PXDNL, PYGM, PYROXD1, RAB21, RAB22A, RAB2A, RAB2B, RAB7A, RABEP2, RABEPK, RABGGTA, RAD23A, RAD54L2, RAD9A, RAMAC,
RAN, RAPSN, RASD1, RASD2, RASL11A, RBBP6, RBM14-RBM4, RBM15, RBM22, RBM23, RBM24, RBM3, RBM38, RBM39, RBM42, RBM48, RBM4B, RBSN, RC3H1, RCAN1, RCBTB1, RCBTB2, RCC1, RCC1L, RCC2,
RCE1, RDH10, REEP5, RELA, RELB, RELT, REPS1, RFPL2, RFX1, RGL2, RGMB, RGS2, RHBDD2, RHBDD3, RHEB, RHOU, RIOK2, RIPK1, RIPOR1, RIPPLY1, RLF, RMC1, RNASE7, RNASEH1, RNASEH2A,
RNF103-CHMP3, RNF14, RNF150, RNF17, RNF185, RNF19B, RNF44, RNMT, RORA, RPF1, RPL14, RPL15, RPL21, RPL23, RPL30, RPL35A, RPL5, RPL6, RPN1, RPS13, RPS14, RPS15A, RPS17, RPS20, RPS27L,
RPS4X, RPS6, RPS6KA3, RPS8, RRAGC, RRN3, RRP12, RSL1D1, RSL24D1, RSRC2, RSRP1, RXFP1, RYBP, RYR1, S100A11, S100A9, SACK1G, SALL3, SAMD11, SAP18, SARAF, SART3, SBDS, SBNO2, SCAF4,
SCAND1, SCARF1, SCML1, SCN3A, SCRIB, SCUBE2, SCYL1, SDCBP, SEC23B, SEC24A, SEC24D, SEC31A, SEC61A1, SELENOK, SELENOS, SELENOW, SELPLG, SENP1, SEPHS1, SERINC1, SERP1, SERPINB8, SERPIND1, SERPINE2, SERPINH1,
SERTAD1, SERTAD2, SESN2, SETD1B, SETD7, SEZ6L, SFPQ, SFTPA2, SHISAL1, SIAH2, SIRT1, SIRT6, SKI, SLBP, SLC10A6, SLC12A7, SLC16A14, SLC16A6, SLC17A2, SLC19A2, SLC1A7, SLC20A2, SLC25A17, SLC25A21, SLC25A25,
SLC25A34, SLC26A11, SLC29A3, SLC2A10, SLC35B1, SLC35E3, SLC36A1, SLC38A1, SLC38A3, SLC38A7, SLC39A14, SLC3A2, SLC43A2, SLC44A2, SLC44A4, SLC5A6, SLC6A13, SLC6A8, SLC75A1, SLC7A5, SLC8A2, SLC9D1, SLIT3, SLTM, SLU7,
SMAD7, SMARCB1, SMARCE1, SMC1A, SMCR8, SMG8, SMIM29, SMIM7, SMPDL3A, SMURF1, SNAP23, SNCG, SNIP1, SNRPB2, SNX3, SNX8, SNX9, SOAT1, SOD1, SON, SORBS3, SOST, SOX8, SP2, SPAG7,
SPARC, SPART, SPATA18, SPATA2, SPATS2L, SPDEF, SPHK1, SPHK2, SPINDOC, SPIRE1, SPMIP1, SPNS1, SPOCK1, SPPL2A, SPRING1, SPRYD3, SPTY2D1, SQSTM1, SRC, SRGN, SRP19, SRP68, SRPRB, SRRM2, SRSF1,
SRSF11, SRSF3, SRSF4, SRSF6, SRSF7, SRXN1, SS18L1, ST13, STAB1, STAT6, STIP1, STK40, STS, STT3A, STX3, STX4, SUGT1, SUMF1, SUMF2, SUMO2, SUPT4H1, SUPT6H, SUPV3L1, SURF4, SUSD2,
SYF2, SZRD1, TACC2, TACC3, TACR1, TADA2B, TAF13, TAF7, TAGAP, TARS1, TAX1BP1, TAX1BP3, TBC1D15, TBC1D3D, TBC1D3I, TBP, TBPL1, TBX2, TBX3, TCEAL1, TCEAL9, TCF25, TCN2, TCP1, TEF,
TEN1, TENT5A, TENT5C, TERF2IP, TFAP2A, TFE3, TFIP11, TFPI, TFRC, TGFB1I1, THAP3, THBS2, THOC6, THUMPD1, TIGAR, TIMCC, TLCD2, TLCD3A, TLK2, TLX1, TM2D1, TM6SF1, TMBIM4, TMBIM6, TMED1,
TMED7-TICAM2, TMEM126A, TMEM129, TMEM147, TMEM156, TMEM169, TMEM18, TMEM208, TMEM217B, TMEM233, TMEM258, TMEM39A, TMEM87A, TMEM98, TMPPE, TMPRSS4, TMPRSS9, TMTC1, TMX2, TNFAIP2, TNFAIP8L2-SCNM1, TNFRSF10B, TNFRSF10D, TNFRSF12A, TNFSF9,
TNPO2, TNPO3, TNRC18, TOB1, TOB2, TOM1, TOR1A, TOR1AIP1, TP53, TP53I3, TPD52L2, TPM3, TPRG1L, TPRX1, TPSAB1, TPT1, TRA2A, TRA2B, TRAF6, TRIB1, TRIB3, TRIM22, TRIM26, TRIM43B, TRIOBP,
TRIP12, TRMO, TRMT10A, TRPM1, TSC1, TSC22D1, TSC22D3, TSGA10IP, TSPYL2, TSR2, TSR3, TSSC4, TTC4, TUBA1B, TUBA1C, TUBB2A, TUBB3, TUBB4B, TUBB6, TVP23B, TXLNG, TXN2, TXNDC15, TXNL1, TYSND1,
TYW3, UBB, UBE2C, UBE2D3, UBE2Q1, UBE2Z, UBFD1, UBOX5, UBQLN1, UBR2, UBTF, UBXN2A, UBXN6, UBXN8, UCHL1, UCN2, UFC1, UGDH, UGT3A1, ULBP1, ULBP2, ULBP3, ULK1, ULK3, UNC5B,
UPP1, UQCC1, URM1, UROD, USF2, USP11, USP22, USP36, USP38, UTP14A, UTP25, UTS2R, UXT, VASN, VCAN, VCPIP1, VDAC1, VEGFA, VEPH1, VHLL, VMA12, VMA22, VPS11, VPS18, VPS35L,
VPS37A, VPS37B, VPS4B, VSTM1, VTI1B, WAC, WASHC2A, WASHC2C, WBP2, WDR18, WDR37, WDR81, WHAMM, WHRN, WSB2, WTIP, XBP1, XPO1, YBX3, YIPF3, YJU2, YKT6, YPEL5, YRDC, YTHDC1,
YTHDF3, YWHAG, ZBED1, ZBTB17, ZBTB2, ZBTB34, ZBTB38, ZBTB43, ZBTB49, ZC3H11A, ZC3H12C, ZC3H7B, ZC3HAV1, ZCCHC14, ZCCHC3, ZDHHC7, ZFAND2A, ZFAND2B, ZFAND5, ZFP36, ZFPL1, ZFPM1, ZFTA, ZFX, ZFYVE1,
ZMYND11, ZNF101, ZNF121, ZNF142, ZNF155, ZNF180, ZNF185, ZNF200, ZNF211, ZNF213, ZNF222, ZNF267, ZNF274, ZNF275, ZNF28, ZNF333, ZNF350, ZNF367, ZNF384, ZNF410, ZNF426, ZNF428, ZNF432, ZNF433, ZNF442,
ZNF461, ZNF469, ZNF473, ZNF503, ZNF507, ZNF532, ZNF560, ZNF596, ZNF614, ZNF622, ZNF627, ZNF646, ZNF677, ZNF697, ZNF701, ZNF703, ZNF721, ZNF746, ZNF75A, ZNF761, ZNF778, ZNF787, ZNF79, ZNF791, ZNF800,
ZNF804A, ZNF823, ZNF844, ZNF85, ZPR1, ZSCAN20, ZSCAN25, ZSWIM4

Down-regulated or lower (1807):
A4GALT, AACS, AAGAB, AARS2, AASS, ABAT, ABCB1, ABCB9, ABCG1, ABHD10, ABHD8, ACAD10, ACAD9, ACADSB, ACBD6, ACE, ACKR4, ACO1, ACOX3, ACP6, ACSF2, ACSS2, ACTG1, ACTL6A, ACTN1,
ACTR5, ADAM10, ADAM19, ADAM23, ADAMTS3, ADAMTS4, ADAMTS6, ADARB1, ADAT1, ADCY4, ADD3, ADGRA2, ADGRA3, ADGRB2, ADGRL1, ADISSP, ADORA2A, ADRB2, AFAP1, AFAP1L1, AFDN, AFF1, AFG2A, AGAP1, AGAP2,
AGAP9, AGO1, AGTPBP1, AHCYL1, AIF1L, AIFM1, AJUBA, AK2, AKAP1, AKAP12, AKAP13, AKR1C1, AKR1C2, ALAD, ALDH1A1, ALDH1B1, ALDH3A2, ALDH4A1, ALDH6A1, ALDH7A1, ALG2, ALPK1, ALPK3, ALS2, ALS2CL,
AMOT, ANG, ANGEL1, ANGPTL2, ANGPTL4, ANKFY1, ANKHD1, ANKRD1, ANKRD20A1, ANKRD34A, ANKRD50, ANKRD55, ANKS1A, ANKS6, ANO10, ANP32A, AP2A1, AP2B1, AP3M1, AP3M2, APBA1, APBB2, APEX1, APEX2, APLN,
APLP1, APOL3, ARAP3, AREG, AREL1, ARF3, ARG2, ARGLU1, ARHGAP18, ARHGAP26, ARHGAP29, ARHGAP35, ARHGAP45, ARHGAP6, ARHGAP9, ARHGEF15, ARHGEF17, ARHGEF28, ARHGEF3, ARHGEF40, ARHGEF6, ARHGEF7, ARID4A, ARL10, ARL15,
ARL4A, ARMC10, ARMC9, ARMCX2, ARPIN-AP3S2, ARRB1, ARSJ, ART4, ARVCF, ASAP3, ASB13, ASF1A, ASMTL, ASPHD2, ASRGL1, ASS1, ATF6, ATG16L2, ATG4A, ATP10D, ATP1B3, ATP2B1, ATP2B4, ATP6V0A1, ATP7B

Gene list: GSE77108 4 V 2 SAHA HUMAN
Study: GSE77108
